CRCGN010_HEPG2_24H:J03
Homo sapiens, Harmonizome dataset Carcinogenome Chemical Perturbation Carcinogenicity Signatures

2-methyl-2-[4-(1,2,3,4-tetrahydro-1-naphthalenyl)phenoxy]propanoic acid 5.32 um perturbation at 24 h in HEPG2 (Carcinogenome)

Set type: small molecule perturbation
Association: gene-small molecule perturbation associations by differential expression of gene following small molecule perturbation
Measurement: gene expression by L1000 assay

Increased expression (135):
- MEST (mesoderm specific transcript)
- AMDHD2 (amidohydrolase domain containing 2)
- ATP11B (ATPase phospholipid transporting 11B (putative))
- RRS1 (regulator of ribosome synthesis 1)
- CCL2 (C-C motif chemokine ligand 2)
- PTPN6 (protein tyrosine phosphatase non-receptor type 6)
- CIAO3 (cytosolic iron-sulfur assembly component 3)
- C2CD2 (C2 calcium dependent domain containing 2)
- STIMATE (STIM activating enhancer)
- NUDT9 (nudix hydrolase 9)
- HEBP1 (heme binding protein 1)
- FCHO1 (FCH and mu domain containing endocytic adaptor 1)
- DHX29 (DExH-box helicase 29)
- CCDC92 (coiled-coil domain containing 92)
- INTS3 (integrator complex subunit 3)
- WDR7 (WD repeat domain 7)
- EAPP (E2F associated phosphoprotein)
- CCDC85B (coiled-coil domain containing 85B)
- TREM1 (triggering receptor expressed on myeloid cells 1)
- SNAP25 (synaptosome associated protein 25)
- TESK1 (testis associated actin remodelling kinase 1)
- DNMT3A (DNA methyltransferase 3 alpha)
- LAGE3 (L antigen family member 3)
- LSR (lipolysis stimulated lipoprotein receptor)
- VPS28 (VPS28 subunit of ESCRT-I)
- NOL3 (nucleolar protein 3)
- EVL (Enah/Vasp-like)
- TERT (telomerase reverse transcriptase)
- MICALL1 (MICAL like 1)
- HLA-DMA (major histocompatibility complex, class II, DM alpha)
- STX4 (syntaxin 4)
- RAB11FIP2 (RAB11 family interacting protein 2)
- H2BC12 (H2B clustered histone 12)
- THOC6 (THO complex subunit 6)
- CD72 (CD72 molecule)
- PIH1D1 (PIH1 domain containing 1)
- SCRN1 (secernin 1)
- GALT (galactose-1-phosphate uridylyltransferase)
- OXCT1 (3-oxoacid CoA-transferase 1)
- CHMP6 (charged multivesicular body protein 6)
- BLMH (bleomycin hydrolase)
- TIMP2 (TIMP metallopeptidase inhibitor 2)
- NUBP2 (NUBP iron-sulfur cluster assembly factor 2, cytosolic)
- PFKL (phosphofructokinase, liver type)
- RRAGA (Ras related GTP binding A)
- ADO (2-aminoethanethiol dioxygenase)
- SQOR (sulfide quinone oxidoreductase)
- RB1 (RB transcriptional corepressor 1)
- PCDHB12 (protocadherin beta 12)
- IKBKE (inhibitor of nuclear factor kappa B kinase subunit epsilon)
- EDN1 (endothelin 1)
- KHDC1L (KH domain containing 1 like)
- SH3D19 (SH3 domain containing 19)
- PDE2A (phosphodiesterase 2A)
- PPP1R13B (protein phosphatase 1 regulatory subunit 13B)
- ETS1 (ETS proto-oncogene 1, transcription factor)
- TRAK2 (trafficking kinesin protein 2)
- TENT4A (terminal nucleotidyltransferase 4A)
- MCM3 (minichromosome maintenance complex component 3)
- ST13 (ST13 Hsp70 interacting protein)
- ANO1 (anoctamin 1)
- KCNG2 (potassium voltage-gated channel modifier subfamily G member 2)
- GNAI1 (G protein subunit alpha i1)
- IQSEC1 (IQ motif and Sec7 domain ArfGEF 1)
- BPHL (biphenyl hydrolase like)
- NUPR1 (nuclear protein 1, transcriptional regulator)
- MAGEA6 (MAGE family member A6)
- STAP2 (signal transducing adaptor family member 2)
- DPF2 (double PHD fingers 2)
- NPTXR (neuronal pentraxin receptor)
- PEF1 (penta-EF-hand domain containing 1)
- ZNF232 (zinc finger protein 232)
- NIT1 (nitrilase 1)
- PRR15L (proline rich 15 like)
- IDH3G (isocitrate dehydrogenase (NAD(+)) 3 non-catalytic subunit gamma)
- ECH1 (enoyl-CoA hydratase 1)
- SKI (SKI proto-oncogene)
- TFAP2A (transcription factor AP-2 alpha)
- TRIM2 (tripartite motif containing 2)
- PLA2G4A (phospholipase A2 group IVA)
- PTPRF (protein tyrosine phosphatase receptor type F)
- DDX41 (DEAD-box helicase 41)
- RENBP (renin binding protein)
- DNAJC17 (DnaJ heat shock protein family (Hsp40) member C17)
- ALOX12B (arachidonate 12-lipoxygenase, 12R type)
- EIF2B1 (eukaryotic translation initiation factor 2B subunit alpha)
- PCDH7 (protocadherin 7)
- EFNA4 (ephrin A4)
- ZNF623 (zinc finger protein 623)
- RPS6KA1 (ribosomal protein S6 kinase A1)
- RAB4A (RAB4A, member RAS oncogene family)
- PICALM (phosphatidylinositol binding clathrin assembly protein)
- GATA2 (GATA binding protein 2)
- EFNA3 (ephrin A3)
- MICB (MHC class I polypeptide-related sequence B)
- ZFPM1 (zinc finger protein, FOG family member 1)
- SMU1 (SMU1 DNA replication regulator and spliceosomal factor)
- SEPHS2 (selenophosphate synthetase 2)
- MECR (mitochondrial trans-2-enoyl-CoA reductase)
- ITM2B (integral membrane protein 2B)
- NONO (non-POU domain containing octamer binding)
- PCDHB6 (protocadherin beta 6)
- ANKRD46 (ankyrin repeat domain 46)
- IKZF1 (IKAROS family zinc finger 1)
- ZNF318 (zinc finger protein 318)
- FOXD2 (forkhead box D2)
- CCDC69 (coiled-coil domain containing 69)
- DYNC1I1 (dynein cytoplasmic 1 intermediate chain 1)
- TUT1 (terminal uridylyl transferase 1, U6 snRNA-specific)
- MAP3K4 (mitogen-activated protein kinase kinase kinase 4)
- SMCHD1 (structural maintenance of chromosomes flexible hinge domain containing 1)
- HMHB1 (histocompatibility minor HB-1)
- LY6H (lymphocyte antigen 6 family member H)
- RBFOX2 (RNA binding fox-1 homolog 2)
- CDK11A (cyclin dependent kinase 11A)
- APOC3 (apolipoprotein C3)
- MAGEA11 (MAGE family member A11)
- EIF3CL (eukaryotic translation initiation factor 3 subunit C like)
- ERO1B (endoplasmic reticulum oxidoreductase 1 beta)
- COQ8A (coenzyme Q8A)
- KCNK13 (potassium two pore domain channel subfamily K member 13)
- TRIB2 (tribbles pseudokinase 2)
- KCNK12 (potassium two pore domain channel subfamily K member 12)
- TEDC2 (tubulin epsilon and delta complex 2)
- CBR3 (carbonyl reductase 3)
- LGALS8 (galectin 8)
- DHX38 (DEAH-box helicase 38)
- FRMPD1 (FERM and PDZ domain containing 1)
- APOB (apolipoprotein B)
- PSORS1C2 (psoriasis susceptibility 1 candidate 2)
- NR1H2 (nuclear receptor subfamily 1 group H member 2)
- TMEM132A (transmembrane protein 132A)
- HCK (HCK proto-oncogene, Src family tyrosine kinase)
- DNASE1L2 (deoxyribonuclease 1 like 2)
- GNRH1 (gonadotropin releasing hormone 1)

Decreased expression (95):
IARS2, CCNB2, TLCD3A, PLEKHJ1, PCNA, ARID5B, TSEN2, UBE3C, HAT1, TUBB6, COG2, FAIM, PTPRK, FBXL12, PPP2R5E, ISOC1, PSMG1, FASTKD5, SLC7A5, ITFG1, PCCB, PECR, GTPBP8, TM9SF3, DPH2,
RRP12, CAB39, TARBP1, ANKRD10, TCEAL4, NGRN, PKIG, ZNF586, SLC35A1, SLC35F2, NLRP2B, EDEM1, CCNB1, ZW10, RNASE7, NT5DC2, EPRS1, LRPAP1, HSD17B11, WASHC4, HSPB1, NRIP1, CYB561D2, NUP62, HEATR1,
DIXDC1, SLC75A1, CDC25B, NR2F6, MRPL39, MTA1, MYCBP, DHRS7, SCCPDH, NUP37, TCTN1, MRPS16, XPO7, GLOD4, NAE1, USP9X, OLA1, S100A13, ZNF324, FRS2, TWF2, FIS1, TNFRSF10B, TLR4, HMG20B,
FASTKD1, PSMB10, FOS, TENM4, HIF1A, AKAP8, DNAJC10, TDRD7, PIK3R4, VDAC1, HTRA1, PIGF, TTC12, BAMBI, UFM1, MISP, SLC25A12, ISOC2, TAF5L, RSU1
